# SMYD2

Organism: Homo sapiens
Source: CM4AI KOLF21J CRISPRi Gene Perturbation Atlas, Harmonizome

Up-regulated genes (231):
SCRT2, H1-6, FOXL2NB, EPS15L1, TRPV5, KPNA1, IQCJ, MAGEA2, SLC22A6, ABRA, C2CD4B, CCDC166, CPT1B, SPINK14, TSPAN1, CTNNAL1, PDK3, MEIKIN, TOMM40L, IBSP, TRIM15, LRRC24, VNN1, MTERF2, AMY2B,
SPATA22, DOK7, LCN12, LRRC70, ZC3H11B, FADD, BCO1, SSTR5, LRRC36, GPR61, ZNF396, CPNE7, CNTNAP3, CYP4B1, TTN, CCDC198, ADCK1, C19orf53, TAF1A, SPTLC2, AKR1B15, ATOH1, LORICRIN, CDH19, ERMN,
PPP1R1B, EDN3, CHST5, DPEP2, TBC1D3I, H2AC1, ANKK1, DUSP15, TRIM75, CDK9, PRRX1, EXOSC9, SMIM5, BEST3, TBX3, RPL11, ADAT3, APEX1, GRK1, FOXN4, GSTA2, CLDN22, CLCA2, IRAG2, SLX4IP,
DNAH7, RASL10A, FAM50B, RNASE11, LSP1, TUBA3D, CDSN, ZNF593OS, ZAR1, STRA8, ACSS1, WNT8B, TMEM126B, NR5A2, CREB3L2, SPNS1, ACR, VWA7, TEKT1, MYH1, KCNJ5, DCUN1D4, FATE1, GOLGA8R, OR4D5,
CABP2, SSTR1, CFAP299, PRKX, GNRHR, ZNF83, H2BC1, KCNA6, ING2, GOLGA8O, FRK, RFPL2, RAB42, GPR20, CLIC3, SLC26A1, DLX2, MEOX1, CD28, OR14A16, CLEC1B, ARHGAP6, TMEM275, SLC35F5, MUC22,
LGALS7B, DEFB106B, KLRF1, OR10G4, TRPC7, SMPD3, SLC7A9, SENP6, UGT2B4, JCHAIN, CGB7, IRX5, MT1M, ITIH2, TNFRSF9, EPSTI1, SVOP, H3-7, TAS2R43, TRAF3IP3, SMIM38, VXN, SMPX, AMER1, CABLES2,
PLCD4, NSUN2, FXYD3, NCKAP1L, STMND1, PLIN4, ADSS2, ATP11C, CD8A, KCNK7, SLC26A4, DMRT2, UTS2, QRFP, CYP27B1, STAB1, ATP5MK, TMEM265, TGM5, GLT6D1, CFAP126, CLEC18C, RND3, CYP2E1, MYADML2,
OLIG3, GFI1B, CADM3, C2orf69, BMP3, GDF10, ZNF98, ARSF, MYBPHL, RDH8, MCHR2, CA5A, SLC35F3, GBP6, SERGEF, OR52A5, TTYH3, FITM1, ELAVL3, KLRK1, SERPINA10, CFI, CCDC17, PREB, CTAGE4,
ZWILCH, ACADVL, ABCA4, PTGFR, NR0B1, SPOCK2, KRTAP5-9, ELP5, RSPO1, HGD, SERTM2, PI16, ITGAL, BHLHA9, PSAPL1, MRPS14, SOWAHA, CCDC9B, CXorf65, ID1, GPATCH3, MYOCOS, PTCD3, TSPAN32, SLC26A9,
EPPIN, CAPN14, APOBEC3C, DLX3, TEX36, HUS1B
